Organism: Homo sapiens
Source: DSigDB
Evidence: expression signature from Connectivity Map microarrays

Up in PC3 cells (1):
- CYP1B1 (cytochrome P450 family 1 subfamily B member 1)

Compound: tetracycline
